CPC006 VCAP 6H-BRD-K19295594-11.1
Homo sapiens, Enrichr library LINCS L1000 Chem Pert

Set type: genes differentially expressed after treatment with a drug or compound
Resource: https://clue.io/

Up-regulated or higher (39):
ABCA5, ABCA6, ABI2, ARHGDIA, ATP6V0E2, CDK18, GAP43, GTF3C5, HNF4A, IL27RA, ITPR1, IVD, JMJD7, KCNH6, L1CAM, LAMA2, MAIP1, NMT1, NRG1, POLR1HASP, PPP2R5D, PRKAR1B, PTPN21, TCF20, ZNF629,
ZNF821, ZNF83, ZNF839, ZNF84, ZNF93, ZNHIT1, ZNRF4, ZP2, ZPBP, ZRSR2, ZSCAN12, ZSCAN16, ZYX, ZZEF1

Down-regulated or lower (78):
ADGRE5, ADSS2, AGR2, ANKRD36BP2, APOL3, APOL5, B9D1, BBLN, BCL7A, CABIN1, CACFD1, CACNA1C, CALR, CCDC144A, CDC23, CDH10, CDK5RAP3, CEP164, CEP68, CHN2, CLEC4A, CLN3, CLU, CNOT6, COL18A1,
COL4A1, COL6A1, CYP2A6, CYP39A1, DCTN3, DHDDS, DIAPH2, DICER1, DOCK6, EAF2, ECD, EGFR, ELOVL2, ENSA, EPS8L2, ERAL1, EXOC2, FADS3, FFAR3, GAPDH, GPATCH2L, GPR85, GTF2E2, HADHB, HAO1,
HAO2, HEMK1, HNRNPL, HSPA1A, ICMT, INTS3, ITFG1, LBR, LIMCH1, MEF2C, MIA2, PIN1, PPP1R17, RNMT, RPAIN, SATB1, SMNDC1, SPDEF, STUB1, SUGCT, TERT, TIMELESS, TMEM268, VDAC1, WASHC3,
ZNF451, ZXDB, ZXDC
